CPC019 HA1E 6H-BRD-K33720404-10.0
Homo sapiens, Enrichr library LINCS L1000 Chem Pert

Set type: genes differentially expressed after treatment with a drug or compound
Resource: https://clue.io/

Up-regulated or higher (75):
- AAMDC (adipogenesis associated Mth938 domain containing)
- ADH5 (alcohol dehydrogenase 5 (class III), chi polypeptide)
- AHCYL2 (adenosylhomocysteinase like 2)
- APBA1 (amyloid beta precursor protein binding family A member 1)
- ARHGAP32 (Rho GTPase activating protein 32)
- ARIH1 (ariadne RBR E3 ubiquitin protein ligase 1)
- ATF7IP (activating transcription factor 7 interacting protein)
- ATP2A3 (ATPase sarcoplasmic/endoplasmic reticulum Ca2+ transporting 3)
- AURKA (aurora kinase A)
- BCL6 (BCL6 transcription repressor)
- BMP10 (bone morphogenetic protein 10)
- BTF3P11 (basic transcription factor 3 pseudogene 11)
- C1orf35 (chromosome 1 open reading frame 35)
- C5 (complement C5)
- CACNB2 (calcium voltage-gated channel auxiliary subunit beta 2)
- CCNH (cyclin H)
- CD163 (CD163 molecule)
- CD84 (CD84 molecule)
- CDC40 (cell division cycle 40)
- CEP164 (centrosomal protein 164)
- CEP76 (centrosomal protein 76)
- CNDP2 (carnosine dipeptidase 2)
- CNTFR (ciliary neurotrophic factor receptor)
- COPS7B (COP9 signalosome subunit 7B)
- COPS8 (COP9 signalosome subunit 8)
- CPN2 (carboxypeptidase N subunit 2)
- CTAG2 (cancer/testis antigen 2)
- CTF1 (cardiotrophin 1)
- CTSE (cathepsin E)
- DCPS (decapping enzyme, scavenger)
- DTX2 (deltex E3 ubiquitin ligase 2)
- ERLIN2 (ER lipid raft associated 2)
- FAM149B1 (family with sequence similarity 149 member B1)
- FEV (FEV transcription factor, ETS family member)
- GDI2 (GDP dissociation inhibitor 2)
- GH1 (growth hormone 1)
- GNB1L (G protein subunit beta 1 like)
- GPD2 (glycerol-3-phosphate dehydrogenase 2)
- GYG2 (glycogenin 2)
- H2BC8 (H2B clustered histone 8)
- HAX1 (HCLS1 associated protein X-1)
- HS3ST1 (heparan sulfate-glucosamine 3-sulfotransferase 1)
- HTR3A (5-hydroxytryptamine receptor 3A)
- IL13RA1 (interleukin 13 receptor subunit alpha 1)
- ITFG2 (integrin alpha FG-GAP repeat containing 2)
- KRT10 (keratin 10)
- LHFPL6 (LHFPL tetraspan subfamily member 6)
- LONP2 (lon peptidase 2, peroxisomal)
- MAP2K2 (mitogen-activated protein kinase kinase 2)
- MEIS3P1 (Meis homeobox 3 pseudogene 1)
- MT1G (metallothionein 1G)
- MTMR7 (myotubularin related protein 7)
- NBR1 (NBR1 autophagy cargo receptor)
- NCR3 (natural cytotoxicity triggering receptor 3)
- NOX5 (NADPH oxidase 5)
- NPEPL1 (aminopeptidase like 1)
- NUBP2 (NUBP iron-sulfur cluster assembly factor 2, cytosolic)
- PKLR (pyruvate kinase L/R)
- PPFIBP2 (PPFIB scaffold protein 2)
- PPIG (peptidylprolyl isomerase G)
- PPP1R17 (protein phosphatase 1 regulatory subunit 17)
- PPP2R5B (protein phosphatase 2 regulatory subunit B'beta)
- PRKCI (protein kinase C iota)
- PSMA7 (proteasome 20S subunit alpha 7)
- RAE1 (ribonucleic acid export 1)
- RASGRP2 (RAS guanyl releasing protein 2)
- REEP4 (receptor accessory protein 4)
- SCRN1 (secernin 1)
- SESN1 (sestrin 1)
- SOX11 (SRY-box transcription factor 11)
- TGFB2 (transforming growth factor beta 2)
- TMPRSS11D (transmembrane serine protease 11D)
- TNK2 (tyrosine kinase non receptor 2)
- ZNF512B (zinc finger protein 512B)
- ZNF586 (zinc finger protein 586)

Down-regulated or lower (72):
NPAS2 TBC1D1 CRBN KRT8P12 HUNK VIPAS39 LINC00472 ID4 CLN8 RBCK1 ACOX1 BNC2 EPRS1 ZNF33B ALDH9A1 STX1A ACSL5 MOG IMPDH1 DNTTIP2 AKR7A3 ALDH18A1 EIF2B3 DSC3 BCKDK
NRIP3 ADRA1A ASMT FLT1 APRT ATXN2L CDX1 TAX1BP1 ERBIN HSPG2 GP9 CDKN1C GLB1L ABCC8 EIF4B ATAD2 TMA7 ALDOA PAN2 CDKN2A ALMS1 SLC26A1 BCL10 ARL4C IL16
PAGR1 CCKBR SPDL1 ZNF783 ITGA2 HUS1 MFNG NPR2 AAK1 CD55 CCKAR LARP1 DNASE1L2 APOA1 ATP5MG MYO1F ZNHIT2 HEY1 EPS8L1 CA5BP1 CLEC1B PPM1G
